Gene set: CPC006 LOVO 6H-bo2 (inhibits rad51)-40.0
Species: Homo sapiens
Database: Enrichr library LINCS L1000 Chem Pert
Set type: genes differentially expressed after treatment with a drug or compound
Resource: https://clue.io/

Up-regulated or higher (73):
- CYLD (CYLD lysine 63 deubiquitinase)
- AURKA (aurora kinase A)
- CEP85 (centrosomal protein 85)
- EDA2R (ectodysplasin A2 receptor)
- EP300 (EP300 lysine acetyltransferase)
- IFNGR1 (interferon gamma receptor 1)
- BMP15 (bone morphogenetic protein 15)
- SYK (spleen associated tyrosine kinase)
- SMC1A (structural maintenance of chromosomes 1A)
- ARHGEF16 (Rho guanine nucleotide exchange factor 16)
- HSP90B1 (heat shock protein 90 beta family member 1)
- CNOT4 (CCR4-NOT transcription complex subunit 4)
- CLEC4A (C-type lectin domain family 4 member A)
- GHRHR (growth hormone releasing hormone receptor)
- CANT1 (calcium activated nucleotidase 1)
- AVEN (apoptosis and caspase activation inhibitor)
- HOOK2 (hook microtubule tethering protein 2)
- SLC35A1 (solute carrier family 35 member A1)
- ASMT (acetylserotonin O-methyltransferase)
- RGS9 (regulator of G protein signaling 9)
- TOX4 (TOX high mobility group box family member 4)
- WNT7A (Wnt family member 7A)
- DMP1 (dentin matrix acidic phosphoprotein 1)
- ARFGAP1 (ARF GTPase activating protein 1)
- ADH5 (alcohol dehydrogenase 5 (class III), chi polypeptide)
- CLDN7 (claudin 7)
- MTCL1 (microtubule crosslinking factor 1)
- CCNG2 (cyclin G2)
- IGF2R (insulin like growth factor 2 receptor)
- IFNA2 (interferon alpha 2)
- POLD4 (DNA polymerase delta 4, accessory subunit)
- CHRNA9 (cholinergic receptor nicotinic alpha 9 subunit)
- PCLAF (PCNA clamp associated factor)
- WSB2 (WD repeat and SOCS box containing 2)
- EHD1 (EH domain containing 1)
- GNAT1 (G protein subunit alpha transducin 1)
- DICER1 (dicer 1, ribonuclease III)
- PLCE1 (phospholipase C epsilon 1)
- TDP2 (tyrosyl-DNA phosphodiesterase 2)
- DNAJC9 (DnaJ heat shock protein family (Hsp40) member C9)
- PTK2B (protein tyrosine kinase 2 beta)
- ZNF586 (zinc finger protein 586)
- TCERG1 (transcription elongation regulator 1)
- DR1 (down-regulator of transcription 1)
- CYP2W1 (cytochrome P450 family 2 subfamily W member 1)
- AQP1 (aquaporin 1 (Colton blood group))
- IKBKB (inhibitor of nuclear factor kappa B kinase subunit beta)
- IPO13 (importin 13)
- FNDC3A (fibronectin type III domain containing 3A)
- ERGIC3 (ERGIC and golgi 3)
- ASRGL1 (asparaginase and isoaspartyl peptidase 1)
- MEAK7 (MTOR associated protein MEAK7)
- ELAVL1 (ELAV like RNA binding protein 1)
- FBXO9 (F-box protein 9)
- HNF4A (hepatocyte nuclear factor 4 alpha)
- DNMT3L (DNA methyltransferase 3 like)
- CEP76 (centrosomal protein 76)
- CCDC15 (coiled-coil domain containing 15)
- CEP97 (centrosomal protein 97)
- CDHR1 (cadherin related family member 1)
- BTNL2 (butyrophilin like 2)
- SYNGR3 (synaptogyrin 3)
- PPARG (peroxisome proliferator activated receptor gamma)
- PYGL (glycogen phosphorylase L)
- CPD (carboxypeptidase D)
- ADCY2 (adenylate cyclase 2)
- PSMB8 (proteasome 20S subunit beta 8)
- ERLIN1 (ER lipid raft associated 1)
- AKR1A1 (aldo-keto reductase family 1 member A1)
- ALDOB (aldolase, fructose-bisphosphate B)
- B9D2 (B9 domain containing 2)
- ARID1A (AT-rich interaction domain 1A)
- CYP2J2 (cytochrome P450 family 2 subfamily J member 2)

Down-regulated or lower (72):
ABCC6, ACBD3, ADCY9, AGPAT4, AK2, ALDH9A1, ALDOA, AMDHD2, ANKRA2, API5, ASGR2, ATXN1, B4GALT7, BAHCC1, BCKDHB, BTRC, C14orf93, C6orf62, CCKBR, CCL18, CD4, CDK2, CHD7, CLEC1B, CLN5,
CPSF7, CRB1, CUL4B, DBI, DCAF8, DDX3X, DKFZP434A062, DNAJC9, DUSP7, DYNC1LI2, ECPAS, EIF3M, ELAVL4, ESS2, FSTL3, GMFB, GRK3, GTF2E2, H2BC8, HNRNPH2, HTR2C, HTR3A, IL16, ITCH, ITIH3,
KAZALD1, KIAA0319L, KIR3DL1, LHX2, LOX, LRPAP1, MAPKAPK2, NOP14-AS1, NUS1P3, OXCT1, PLEKHH3, PMS2P5, PPP2R5D, RAB11FIP2, RECK, SGF29, SMYD3, TAFAZZIN, TAPBPL, TLE6, ZNF862, ZNF91
